Gene set: Diammonium Glycyrrhizinate_NCI-H2122
Species: Homo sapiens
Database: Harmonizome dataset Tahoe Therapeutics Tahoe 100M Perturbation Atlas
Description: Diammonium Glycyrrhizinate perturbation in NCI-H2122 cell line (Tahoe Therapeutics)
Set type: drug perturbation
Association: gene-drug perturbation associations by differential expression of gene following drug perturbation
Measurement: gene expression by RNA-seq

Increased expression (100):
- ZC3HAV1 (zinc finger CCCH-type containing, antiviral 1)
- HSP90B1 (heat shock protein 90 beta family member 1)
- B2M (beta-2-microglobulin)
- NDRG1 (N-myc downstream regulated 1)
- B4GALT5 (beta-1,4-galactosyltransferase 5)
- MT2A (metallothionein 2A)
- FTL (ferritin light chain)
- SERPINA1 (serpin family A member 1)
- RSAD2 (radical S-adenosyl methionine domain containing 2)
- MGAT5 (alpha-1,6-mannosylglycoprotein 6-beta-N-acetylglucosaminyltransferase)
- IFIT2 (interferon induced protein with tetratricopeptide repeats 2)
- PDLIM5 (PDZ and LIM domain 5)
- NAMPT (nicotinamide phosphoribosyltransferase)
- ENO1 (enolase 1)
- GRB10 (growth factor receptor bound protein 10)
- RIGI (RNA sensor RIG-I)
- MAGI2 (membrane associated guanylate kinase, WW and PDZ domain containing 2)
- RPS19 (ribosomal protein S19)
- OASL (2'-5'-oligoadenylate synthetase like)
- ERRFI1 (ERBB receptor feedback inhibitor 1)
- PGK1 (phosphoglycerate kinase 1)
- PCBP2 (poly(rC) binding protein 2)
- EEF2 (eukaryotic translation elongation factor 2)
- RPS3 (ribosomal protein S3)
- PDIA3 (protein disulfide isomerase family A member 3)
- CANX (calnexin)
- PTGES2 (prostaglandin E synthase 2)
- TMSB10 (thymosin beta 10)
- KIAA1217 (KIAA1217)
- PRRC2C (proline rich coiled-coil 2C)
- FMNL2 (formin like 2)
- RPS12 (ribosomal protein S12)
- HSP90AB1 (heat shock protein 90 alpha family class B member 1)
- LRCH1 (leucine rich repeats and calponin homology domain containing 1)
- DOCK4 (dedicator of cytokinesis 4)
- LDHA (lactate dehydrogenase A)
- CPE (carboxypeptidase E)
- VPS53 (VPS53 subunit of GARP complex)
- RBM39 (RNA binding motif protein 39)
- TMSB4X (thymosin beta 4 X-linked)
- PALS1 (protein associated with LIN7 1, MAGUK p55 family member)
- SNX6 (sorting nexin 6)
- CDC27 (cell division cycle 27)
- ASAP1 (ArfGAP with SH3 domain, ankyrin repeat and PH domain 1)
- SERPINA3 (serpin family A member 3)
- LMAN1 (lectin, mannose binding 1)
- SETD5 (SET domain containing 5)
- RPL11 (ribosomal protein L11)
- KMT2C (lysine methyltransferase 2C)
- MLEC (malectin)
- SEC24D (SEC24 homolog D, COPII component)
- COPA (coat protein complex I subunit alpha)
- IFI6 (interferon alpha inducible protein 6)
- DCBLD2 (discoidin, CUB and LCCL domain containing 2)
- ITCH (itchy E3 ubiquitin protein ligase)
- IGF2 (insulin like growth factor 2)
- KANSL1 (KAT8 regulatory NSL complex subunit 1)
- MSI2 (musashi RNA binding protein 2)
- FOXJ3 (forkhead box J3)
- PHF21A (PHD finger protein 21A)
- NSD2 (nuclear receptor binding SET domain protein 2)
- SERPINE1 (serpin family E member 1)
- GFPT1 (glutamine--fructose-6-phosphate transaminase 1)
- IGF2BP2 (insulin like growth factor 2 mRNA binding protein 2)
- ZMYM2 (zinc finger MYM-type containing 2)
- ABLIM1 (actin binding LIM protein 1)
- ANKRD11 (ankyrin repeat domain 11)
- PKM (pyruvate kinase M1/2)
- CFDP1 (chromatin remodeling protein CFDP1)
- TMEM41B (transmembrane protein 41B)
- DYRK1A (dual specificity tyrosine phosphorylation regulated kinase 1A)
- SLC38A2 (solute carrier family 38 member 2)
- CSDE1 (cold shock domain containing E1)
- HS6ST3 (heparan sulfate 6-O-sulfotransferase 3)
- P4HA1 (prolyl 4-hydroxylase subunit alpha 1)
- LOX (lysyl oxidase)
- AUTS2 (activator of transcription and developmental regulator AUTS2)
- ABTB2 (ankyrin repeat and BTB domain containing 2)
- IDS (iduronate 2-sulfatase)
- STC1 (stanniocalcin 1)
- SBF2 (SET binding factor 2)
- SKAP2 (src kinase associated phosphoprotein 2)
- NCKAP1 (NCK associated protein 1)
- SMAD3 (SMAD family member 3)
- FNDC3A (fibronectin type III domain containing 3A)
- P4HB (prolyl 4-hydroxylase subunit beta)
- RERE (arginine-glutamic acid dipeptide repeats)
- NCOA3 (nuclear receptor coactivator 3)
- PALM2AKAP2 (PALM2 and AKAP2 fusion)
- STAT1 (signal transducer and activator of transcription 1)
- PIP4K2A (phosphatidylinositol-5-phosphate 4-kinase type 2 alpha)
- BCL2L11 (BCL2 like 11)
- ERI3 (ERI1 exoribonuclease family member 3)
- KDM2A (lysine demethylase 2A)
- HNRNPC (heterogeneous nuclear ribonucleoprotein C)
- LNPEP (leucyl and cystinyl aminopeptidase)
- BRD2 (bromodomain containing 2)
- TKT (transketolase)
- INSIG2 (insulin induced gene 2)
- DCAF6 (DDB1 and CUL4 associated factor 6)

Decreased expression (100):
- ITGA2 (integrin subunit alpha 2)
- MYO1E (myosin IE)
- LMO7 (LIM domain 7)
- BACE2 (beta-secretase 2)
- SAMD4A (sterile alpha motif domain containing 4A)
- CEMIP (cell migration inducing hyaluronidase 1)
- LAMC2 (laminin subunit gamma 2)
- TM4SF1 (transmembrane 4 L six family member 1)
- CEACAM6 (CEA cell adhesion molecule 6)
- PLAUR (plasminogen activator, urokinase receptor)
- ANTXR2 (ANTXR cell adhesion molecule 2)
- SEMA3C (semaphorin 3C)
- RBM47 (RNA binding motif protein 47)
- PITPNC1 (phosphatidylinositol transfer protein cytoplasmic 1)
- PDE4D (phosphodiesterase 4D)
- ANXA2 (annexin A2)
- CD55 (CD55 molecule (Cromer blood group))
- SVIL (supervillin)
- LIMCH1 (LIM and calponin homology domains 1)
- F3 (coagulation factor III, tissue factor)
- EXT1 (exostosin glycosyltransferase 1)
- RAB11FIP1 (RAB11 family interacting protein 1)
- BZW1 (basic leucine zipper and W2 domains 1)
- ERBIN (erbb2 interacting protein)
- AKAP13 (A-kinase anchoring protein 13)
- PHLDB2 (pleckstrin homology like domain family B member 2)
- MUC16 (mucin 16, cell surface associated)
- TMCC3 (transmembrane and coiled-coil domain family 3)
- CDK13 (cyclin dependent kinase 13)
- POTEF (POTE ankyrin domain family member F)
- CLDN4 (claudin 4)
- FNIP1 (folliculin interacting protein 1)
- NUFIP2 (nuclear FMR1 interacting protein 2)
- ATOSA (atos homolog A)
- LGALS3 (galectin 3)
- CAPN2 (calpain 2)
- PTMA (prothymosin alpha)
- VCL (vinculin)
- ZFAND6 (zinc finger AN1-type containing 6)
- SERPINB1 (serpin family B member 1)
- PTPN12 (protein tyrosine phosphatase non-receptor type 12)
- ATP1B1 (ATPase Na+/K+ transporting subunit beta 1)
- JMJD1C (jumonji domain containing 1C)
- MYO6 (myosin VI)
- OSMR (oncostatin M receptor)
- KCNH8 (potassium voltage-gated channel subfamily H member 8)
- HIF1A (hypoxia inducible factor 1 subunit alpha)
- MMAB (metabolism of cobalamin associated B)
- AGAP1 (ArfGAP with GTPase domain, ankyrin repeat and PH domain 1)
- KATNBL1 (katanin regulatory subunit B1 like 1)
- GCC2 (GRIP and coiled-coil domain containing 2)
- IGF1R (insulin like growth factor 1 receptor)
- TPT1 (tumor protein, translationally-controlled 1)
- SOX4 (SRY-box transcription factor 4)
- SDCCAG8 (SHH signaling and ciliogenesis regulator SDCCAG8)
- CP (ceruloplasmin)
- PATJ (PATJ crumbs cell polarity complex component)
- TJP2 (tight junction protein 2)
- KDM4B (lysine demethylase 4B)
- FOXO3 (forkhead box O3)
- FTH1 (ferritin heavy chain 1)
- CEACAM5 (CEA cell adhesion molecule 5)
- GLIS3 (GLIS family zinc finger 3)
- PHLDA1 (pleckstrin homology like domain family A member 1)
- GGNBP2 (gametogenetin binding protein 2)
- VCAN (versican)
- TXNRD1 (thioredoxin reductase 1)
- FOXP1 (forkhead box P1)
- SLC6A14 (solute carrier family 6 member 14)
- RABGEF1 (RAB guanine nucleotide exchange factor 1)
- MED13L (mediator complex subunit 13L)
- TCF12 (transcription factor 12)
- ZNF217 (zinc finger protein 217)
- FOXO1 (forkhead box O1)
- CUX1 (cut like homeobox 1)
- TMEM165 (transmembrane protein 165)
- PLIN3 (perilipin 3)
- UBE2E2 (ubiquitin conjugating enzyme E2 E2)
- ACTG1 (actin gamma 1)
- ANXA11 (annexin A11)
- IQGAP1 (IQ motif containing GTPase activating protein 1)
- EGFR (epidermal growth factor receptor)
- MACF1 (microtubule actin crosslinking factor 1)
- RB1CC1 (RB1 inducible coiled-coil 1)
- TACC2 (transforming acidic coiled-coil containing protein 2)
- DENND2C (DENN domain containing 2C)
- CSGALNACT1 (chondroitin sulfate N-acetylgalactosaminyltransferase 1)
- ITGB1 (integrin subunit beta 1)
- ARHGEF4 (Rho guanine nucleotide exchange factor 4)
- RNF145 (ring finger protein 145)
- SYNE2 (spectrin repeat containing nuclear envelope protein 2)
- HMGA2 (high mobility group AT-hook 2)
- PRDM1 (PR/SET domain 1)
- NCOR2 (nuclear receptor corepressor 2)
- SMYD3 (SET and MYND domain containing 3)
- MYO5C (myosin VC)
- LRBA (LPS responsive beige-like anchor protein)
- PNRC1 (proline rich nuclear receptor coactivator 1)
- CD44 (CD44 molecule (IN blood group))
- SLC7A2 (solute carrier family 7 member 2)
